Set: RBFOX2
Organism: Homo sapiens
Source: Harmonizome dataset CM4AI KOLF21J CRISPRi Gene Perturbation Atlas
Set type: gene perturbation
Association: gene-gene perturbation associations by differential expression of gene A following perturbation of gene B
Measurement: gene expression by RNA-seq
RNA binding protein, fox-1 homolog (C. elegans) 2. This gene is one of several human genes similar to the C. elegans gene Fox-1. This gene encodes an RNA binding protein that is thought to be a key regulator of alternative exon splicing in the nervous system and other cell types. The protein binds to a conserved UGCAUG element found downstream of many alternatively spliced exons and promotes inclusion of the alternative exon in mature transcripts. The protein also interacts with the estrogen receptor 1 transcription factor and regulates estrogen receptor 1 transcriptional activity. Multiple transcript variants encoding different isoforms have been found for this gene. [provided by RefSeq, Jul 2008] (NCBI Entrez Gene Database, 23543)

Increased expression (211):
TAS2R39, VWA5B2, GPR52, SLC26A4, CTRC, ZNF208, KNG1, SDR9C7, GNLY, PRELP, USP26, SLC6A1, PRB1, HBA2, P2RY2, WEE2, HNF4A, COL19A1, HLF, CD274, SRMS, PGAM4, PDYN, CASP4, SLC5A12,
BIRC3, CXCL1, TNFRSF9, KCNE2, C8orf74, SHE, BMP3, CPLX1, DEFB106B, LIM2, PCDHGB3, CCNB3, UCP1, PAX8, OLIG2, ASB17, C19orf67, PBOV1, MYOM3, STEAP3, EXOC1L, IRAG2, ROPN1B, PROP1, LTB4R2,
CLDN16, MYH7, MGAT4D, RHCE, APOBEC3H, VSIR, HTD2, RPS21-DT, NOTCH2NLB, H4C15, H3-7, CLEC20A, GARIN5B, H1-8, DEPP1, TMEM271, ATG7, CYLC2, IMPG2, MEOX1, IL31RA, ZBTB16, CCIN, ACOT1, FEZ2,
ACTL8, RLBP1, SOX21, GZMM, ZAN, HTR3E, LTK, GPR132, OOSP1, BLNK, NR0B1, CCR8, ARMS2, PIWIL1, ISM2, TPRX1, SPATA4, C8G, ACOX2, CALR3, ABCB1, SLC4A1, AMH, FBXO39, LRRC32,
PMP2, TBPL2, ERMN, NR5A1, MAGEB17, ZIM2, HSPB9, CHRNA1, RFPL1, EDN2, COX6A2, FIBIN, SULT2A1, SLC52A1, SHISA8, MUC13, MAP3K19, OR9A2, AQP7, C11orf97, KCNN4, KIAA1210, ASTL, EXTL1, MZB1,
SERPINB7, ARFGEF1, ACSM4, OR11G2, FOXP3, CD8B, SNTN, BTBD19, SPINK9, THEM5, SRD5A2, CHIA, CTAG2, SLC17A3, HIGD1C, DNAH8, NLRP3, OR14A16, LRRC24, SERPINB3, TMIGD2, PCDHAC2, DKK1, AMER2, EOMES,
FITM1, POTEI, POTEC, OR1J1, TEX26, NPAS4, CLCA1, PLEKHG4B, TMED4, TMCO1, SLC3A2, STS, LRRC14, SLC17A5, SNX22, SNRPC, ZNF14, SLC22A14, DEF8, FMN2, TNRC6A, GOLM2, LTBP3, MELTF, THSD1,
BRWD1, SLC10A3, DEFB109B, GSTM2, MT2A, HLA-DRB1, IL1RAP, CNTN1, FGD1, N4BP2L1, PRKACB, PDXP, SMYD3, PCSK1N, CNFN, MAP1LC3A, SLC30A9, MFGE8, RASA3, ZCCHC9, SCARF2, HSPB8, EIF5A2, LSM6, ALG5,
SH3GL3, RHOQ, PGRMC2, AHDC1, ETNK1, C8orf88, RPL7, CASP7, FGD5, ATP2C2, PIGQ

Decreased expression (94):
SPACDR CLEC4D HKDC1 COX7A1 DNAI1 SRI JOSD2 SLC6A4 IGFL3 TTBK1 GABRA6 HIPK1 RORC ETV7 RBFOX2 ZNF829 RERGL TMEM139 HYI CNNM2 ANO3 ABCC11 CASQ1 PIRT COX8C
HLA-G PTPRN2 LY6G5C IRF8 C1QTNF9 HTR1B KLK4 P2RX3 TEX19 RAB8B WAS RPL17 NLRP1 OR1F1 HCK KCNJ10 IKZF1 ZNF418 TEX22 SLC51A LLGL1 EFHC2 MAP10 ITIH6 C20orf96
ZNF710 CHCHD4 UQCR11 TSPAN15 TRAPPC14 COL11A1 RRP1B PLAG1 ART4 SULT1C2 DNAJC5G ARL15 CDH6 NHLRC2 RPS6KA3 C1orf216 NCOA1 HGH1 FARSA EXD1 USP21 REEP6 DHDH URM1 DNAH6
ZHX2 SORCS2 CHST7 PAF1 RGS14 MED11 TSLP RNF145 NEURL1B UBE2E1 MON1A TWF2 PGBD2 PRSS8 FAM171A1 TRMT10C BOLA2B GPANK1 SNN
